# 10074-G5

Organism: Homo sapiens
Source: Harmonizome dataset DeepCoverMOA Drug Mechanisms of Action
Set type: drug perturbation
Association: gene-small molecule associations by differential expression of gene following small molecule perturbation
Measurement: protein expression by mass spectrometry

High expression (100):
- AZGP1 (alpha-2-glycoprotein 1, zinc-binding)
- RAB28 (RAB28, member RAS oncogene family)
- MT2A (metallothionein 2A)
- CTNND2 (catenin delta 2)
- MT1E (metallothionein 1E)
- SAYSD1 (SAYSVFN motif domain containing 1)
- FBLIM1 (filamin binding LIM protein 1)
- DDIT4 (DNA damage inducible transcript 4)
- HERC3 (HECT and RLD domain containing E3 ubiquitin protein ligase 3)
- KDM4C (lysine demethylase 4C)
- SLC29A2 (solute carrier family 29 member 2)
- DRC4 (dynein regulatory complex subunit 4)
- FAM135B (family with sequence similarity 135 member B)
- TSEN15 (tRNA splicing endonuclease subunit 15)
- RNF138 (ring finger protein 138)
- GLT8D1 (glycosyltransferase 8 domain containing 1)
- NRP1 (neuropilin 1)
- ZFYVE28 (zinc finger FYVE-type containing 28)
- ABHD15 (abhydrolase domain containing 15)
- TNKS2 (tankyrase 2)
- VPS54 (VPS54 subunit of GARP complex)
- ELFN1 (extracellular leucine rich repeat and fibronectin type III domain containing 1)
- H2AC21 (H2A clustered histone 21)
- H3C1 (H3 clustered histone 1)
- ZSCAN5A (zinc finger and SCAN domain containing 5A)
- CORO2B (coronin 2B)
- MT1X (metallothionein 1X)
- MT1F (metallothionein 1F)
- NFU1 (NFU1 iron-sulfur cluster scaffold)
- DUS4L (dihydrouridine synthase 4 like)
- ZFP62 (ZFP62 zinc finger protein)
- CIAO2B (cytosolic iron-sulfur assembly component 2B)
- MT1L (metallothionein 1L (pseudogene))
- TLCD4 (TLC domain containing 4)
- ARL6IP6 (ARF like GTPase 6 interacting protein 6)
- SEMA4D (semaphorin 4D)
- PHF20L1 (PHD finger protein 20 like 1)
- SLC1A4 (solute carrier family 1 member 4)
- DENND1A (DENN domain containing 1A)
- SLC25A28 (solute carrier family 25 member 28)
- ZFYVE21 (zinc finger FYVE-type containing 21)
- CHCHD2P9 (coiled-coil-helix-coiled-coil-helix domain containing 2 pseudogene 9)
- RTL8C (retrotransposon Gag like 8C)
- MIS12 (MIS12 kinetochore complex component)
- CST6 (cystatin E/M)
- KNDC1 (kinase non-catalytic C-lobe domain containing 1)
- SPC24 (SPC24 component of NDC80 kinetochore complex)
- MCRIP2 (MAPK regulated corepressor interacting protein 2)
- SAXO6 (stabilizer of axonemal microtubules 6)
- COX10 (cytochrome c oxidase assembly factor heme A:farnesyltransferase COX10)
- CHRD (chordin)
- GOLGA4 (golgin A4)
- CD320 (CD320 molecule)
- GALNT18 (polypeptide N-acetylgalactosaminyltransferase 18)
- CRCP (CGRP receptor component)
- CAPZB (capping actin protein of muscle Z-line subunit beta)
- DGKH (diacylglycerol kinase eta)
- ABRACL (ABRA C-terminal like)
- SCLT1 (sodium channel and clathrin linker 1)
- ZFP30 (ZFP30 zinc finger protein)
- SCN11A (sodium voltage-gated channel alpha subunit 11)
- SLC1A1 (solute carrier family 1 member 1)
- SGMS1 (sphingomyelin synthase 1)
- IGF1R (insulin like growth factor 1 receptor)
- PSAT1 (phosphoserine aminotransferase 1)
- COXFA4 (cytochrome c oxidase associated subunit FA4)
- PABPC1 (poly(A) binding protein cytoplasmic 1)
- MAZ (MYC associated zinc finger protein)
- F3 (coagulation factor III, tissue factor)
- MICAL2 (microtubule associated monooxygenase, calponin and LIM domain containing 2)
- CCDC167 (coiled-coil domain containing 167)
- TPGS2 (tubulin polyglutamylase complex subunit 2)
- UPP1 (uridine phosphorylase 1)
- ASNS (asparagine synthetase (glutamine-hydrolyzing))
- UQCC6 (ubiquinol-cytochrome c reductase complex assembly factor 6)
- PROSER3 (proline and serine rich 3)
- COA5 (cytochrome c oxidase assembly factor 5)
- ZNF761 (zinc finger protein 761)
- SLC7A11 (solute carrier family 7 member 11)
- CPA4 (carboxypeptidase A4)
- CAMTA2 (calmodulin binding transcription activator 2)
- SLC37A1 (solute carrier family 37 member 1)
- TPCN1 (two pore segment channel 1)
- H2BC26 (H2B clustered histone 26)
- ASAP2 (ArfGAP with SH3 domain, ankyrin repeat and PH domain 2)
- HECA (HECA ribonucleoprotein granule regulator)
- TXNRD1 (thioredoxin reductase 1)
- AKAP12 (A-kinase anchoring protein 12)
- ANKRD40 (ankyrin repeat domain 40)
- TLE1 (TLE family member 1, transcriptional corepressor)
- NME6 (NME/NM23 nucleoside diphosphate kinase 6)
- SH3RF2 (SH3 domain containing ring finger 2)
- MRPS11 (mitochondrial ribosomal protein S11)
- STOML1 (stomatin like 1)
- MALT1 (MALT1 paracaspase)
- RPL10A (ribosomal protein L10a)
- MANEAL (mannosidase endo-alpha like)
- PALB2 (partner and localizer of BRCA2)
- KATNBL1 (katanin regulatory subunit B1 like 1)
- CEP89 (centrosomal protein 89)

Low expression (100):
- ITGA1 (integrin subunit alpha 1)
- H2AC18 (H2A clustered histone 18)
- CDKN1A (cyclin dependent kinase inhibitor 1A)
- SASH1 (SAM and SH3 domain containing 1)
- TPM1 (tropomyosin 1)
- CYP1A1 (cytochrome P450 family 1 subfamily A member 1)
- GPRC5C (G protein-coupled receptor class C group 5 member C)
- FGB (fibrinogen beta chain)
- RPP21 (ribonuclease P subunit p21)
- IFIT1 (interferon induced protein with tetratricopeptide repeats 1)
- SPHK2 (sphingosine kinase 2)
- FADS1 (fatty acid desaturase 1)
- FBXL15 (F-box and leucine rich repeat protein 15)
- VAV1 (vav guanine nucleotide exchange factor 1)
- PHLDA3 (pleckstrin homology like domain family A member 3)
- TP53 (tumor protein p53)
- EPHB3 (EPH receptor B3)
- MDM2 (MDM2 proto-oncogene)
- LGALSL (galectin like)
- CUL9 (cullin 9)
- RNF8 (ring finger protein 8)
- RNF126 (ring finger protein 126)
- SAMTOR (S-adenosylmethionine sensor upstream of mTORC1)
- CKM (creatine kinase, M-type)
- ABTB1 (ankyrin repeat and BTB domain containing 1)
- SHFL (shiftless antiviral inhibitor of ribosomal frameshifting)
- ATP6V0A1 (ATPase H+ transporting V0 subunit a1)
- PPP1R2B (PPP1R2 family member B)
- FBXL8 (F-box and leucine rich repeat protein 8)
- FHIP1A (FHF complex subunit HOOK interacting protein 1A)
- GALNT5 (polypeptide N-acetylgalactosaminyltransferase 5)
- NR4A2 (nuclear receptor subfamily 4 group A member 2)
- ASB8 (ankyrin repeat and SOCS box containing 8)
- USP27X (ubiquitin specific peptidase 27 X-linked)
- FTL (ferritin light chain)
- CDKN1B (cyclin dependent kinase inhibitor 1B)
- TTC17 (tetratricopeptide repeat domain 17)
- RBX1 (ring-box 1)
- CLCN6 (Cl-/H+ antiporter 6)
- FZR1 (fizzy and cell division cycle 20 related 1)
- PPIE (peptidylprolyl isomerase E)
- GATA6 (GATA binding protein 6)
- FBXO33 (F-box protein 33)
- RAP1B (RAP1B, member of RAS oncogene family)
- JUN (Jun proto-oncogene, AP-1 transcription factor subunit)
- TSPAN3 (tetraspanin 3)
- CCDC158 (coiled-coil domain containing 158)
- RASSF2 (Ras association domain family member 2)
- FIZ1 (FLT3 interacting zinc finger 1)
- FN1 (fibronectin 1)
- SARAF (store-operated calcium entry associated regulatory factor)
- BLOC1S4 (biogenesis of lysosomal organelles complex 1 subunit 4)
- OSGIN1 (oxidative stress induced growth inhibitor 1)
- GRN (granulin precursor)
- HSP90AA4P (heat shock protein 90 alpha family class A member 4, pseudogene)
- PABIR2 (PABIR family member 2)
- ITGA7 (integrin subunit alpha 7)
- S100A5 (S100 calcium binding protein A5)
- CCDC102A (coiled-coil domain containing 102A)
- BLOC1S3 (biogenesis of lysosomal organelles complex 1 subunit 3)
- PCSK5 (proprotein convertase subtilisin/kexin type 5)
- LMX1B (LIM homeobox transcription factor 1 beta)
- CREG1 (cellular repressor of E1A stimulated genes 1)
- FAM199X (family with sequence similarity 199, X-linked)
- CCND1 (cyclin D1)
- TRAF3IP2 (TRAF3 interacting protein 2)
- LZTS1 (leucine zipper tumor suppressor 1)
- ABHD13 (abhydrolase domain containing 13)
- DNAL4 (dynein axonemal light chain 4)
- APEX2 (apurinic/apyrimidinic endodeoxyribonuclease 2)
- SET (SET nuclear proto-oncogene)
- FAM221A (family with sequence similarity 221 member A)
- CCDC57 (coiled-coil domain containing 57)
- SLC39A4 (solute carrier family 39 member 4)
- SYPL1 (synaptophysin like 1)
- PRMT2 (protein arginine methyltransferase 2)
- F8 (coagulation factor VIII)
- BAG3 (BAG cochaperone 3)
- CD82 (CD82 molecule)
- ZFP37 (ZFP37 zinc finger protein)
- IQSEC2 (IQ motif and Sec7 domain ArfGEF 2)
- RNF13 (ring finger protein 13)
- MSRB2 (methionine sulfoxide reductase B2)
- MTRF1L (mitochondrial translation release factor 1 like)
- RNF4 (ring finger protein 4)
- OASL (2'-5'-oligoadenylate synthetase like)
- TMEM135 (transmembrane protein 135)
- CCDC73 (coiled-coil domain containing 73)
- CRYM (crystallin mu)
- IRF9 (interferon regulatory factor 9)
- PRR36 (proline rich 36)
- FAM219B (family with sequence similarity 219 member B)
- DERPC (DERPC proline and glycine rich nuclear protein)
- CREBZF (CREB/ATF bZIP transcription factor)
- MED18 (mediator complex subunit 18)
- FTH1 (ferritin heavy chain 1)
- ARHGEF28 (Rho guanine nucleotide exchange factor 28)
- PGBD2 (piggyBac transposable element derived 2)
- LMCD1 (LIM and cysteine rich domains 1)
- SNCA (synuclein alpha)

Link: https://pubchem.ncbi.nlm.nih.gov/compound/2836600
